Cell-essential genes in EPLC-272H
Homo sapiens, BioGRID ORCS

Genes with a Scaled Bayesian Factor (BF) greater than 0 were identified as fitness genes (hits) for this cell line in this CRISPR screen. The modified BAGEL analysis computed gene-level BFs by the sgRNAs by averaging them instead of summing them. A 5% FDR threshold was used.

Cells: EPLC-272H (Cancer Cell Line)
Setup: Timecourse, 14 Days
Phenotype: cell proliferation
Library: Human CRISPR Library v.1.1 (CRISPRn, knockout, Cas9)
Format: Pool, negative selection
Genes scored: 17995
Analysis: BAGEL
Hit criterion: Score.1 (Bayes Factor) > 0.0
Study: Behan FM (2019), PMID 30971826

Hits (1306):
LCE1E, EIF3B, RPL7, RPL32, RPL24, SART3, SARS1, DYNLRB1, CDK1, SBDS, RPL19, RPS21, PPWD1, H2BC3, MCM7, HAUS1, ATP6V0C, CCNK, PAFAH1B1, PGAM4, RUVBL2, RPL30, GTPBP4, TOP2A, RPL11,
PHB1, ACTR10, IMP3, SUPT5H, EIF1AX, SRSF7, RPS8, PSMB3, POLR2C, PHF5A, SUPT6H, MAD2L1, DDX56, CHEK1, EIF2B2, PRPF31, LSM5, HSPA8, RPS2, WDR43, RPL23, PRPF19, THOC3, BIRC5, AURKB,
ALYREF, USP39, UBL5, UBE2I, TUBA1B, THOC2, TBC1D3F, SRSF3, SRSF2, SRP54, SPC24, SNRPG, SNRPF, SNRPE, SNRPD3, SNRPA1, SMU1, SF3B5, SF3B3, SF1, RRM1, RPS3, RPS29, RPS28, RPS19,
RPS16, RPS15, RPS14, RPS12, RPL8, RPL5, RPL37A, RPL34, RPL3, RPL23A, RPL21, RPL18A, RPL17, RPL15, RPL13, RPA3, RGPD6, RCC1, RBM17, RBM14, RAN, PSMD11, PSMA6, PRPF38A, PRELID1,
PPIAL4G, POLR2A, PLK1, PHB2, NPIPA5, SNU13, MAT2A, LRR1, KIF11, H2BC15, H2BC7, HINFP, FAM86B1, EIF4A3, DTL, DHFR, DHDDS, CTDP1, CPSF3, CKAP5, CDC27, CCT4, WEE1, SF3A3, RPS11,
DTYMK, RPS15A, RPL31, LSM3, SYMPK, ATP6V0D1, KIF23, COPS6, SF3B6, TUBB, RPL27A, SF3B2, RPS20, KIN, RPS4X, RPS7, COPB1, RPS23, PAF1, U2AF2, TICRR, NCBP2, WDR33, POLR2B, COPB2,
PSMB4, PRC1, POLD1, POLR2K, SNRPD1, CNOT3, FARSB, ABCE1, NUTF2, NOP58, HSPA9, CDK6, NPLOC4, VPS25, CCT8, CDC23, PSMB1, GOSR2, CENPM, SRSF1, PUF60, IGBP1, RACGAP1, PCNA, EFTUD2,
CTR9, NPAT, CCT3, BUB3, ERH, UBA52, GNL3, TYMS, NIP7, GSPT1, CDC7, CDC16, SEC13, CRNKL1, LSM2, TCP1, ANAPC1, EIF3F, RPL36, GPN2, UBTF, ANKLE2, CIAO3, PSMB6, NEDD8,
POLA2, PSMA3, MYC, MAK16, FBXO5, PRPF8, TRAPPC3, LSM7, RPA2, POLR2F, WBP11, POLR1F, ARIH1, SLU7, GPKOW, ECD, HMGCS1, RPL6, ANAPC10, CSE1L, RPL26, RBMX, UBR4, POLR2G, NUF2,
VPS28, PSMA2, SRP19, XAB2, DHX37, EEF2, RACK1, POLR2H, MDN1, POLR3A, SSU72, ESPL1, TUBA1C, XPO1, DDX54, ELL, TTC27, ADAR, SF3B4, ERCC3, NUS1, RPL7L1, POLR3B, SNRNP200, RRP7A,
RSL1D1, U2AF1, CENPK, RPLP1, SS18L2, RPL13A, COPS8, SPC25, SACM1L, DYNC1I2, PKMYT1, INCENP, INTS9, TSG101, MFAP1, CDT1, MCM3AP, SNW1, LSM4, CPSF6, UTP6, NIFK, TANGO6, CDK9, POP5,
UTP20, MED6, PRELID3B, CHMP2A, VCP, DHX8, CLP1, EIF2B5, LAS1L, BUD13, CDC37, PSMA7, DDB1, INTS11, HAUS3, CCNA2, RANGAP1, XRCC6, PSMD6, TRAPPC8, HNRNPL, TRMT112, NOP56, METTL16, YKT6,
BCL2L2-PABPN1, POLR3E, PPIL2, EIF3A, DDX23, THOC5, MED28, DHX15, WDR75, NCBP1, HEATR1, PSMD13, CDC20, NRF1, RPSA, IFITM3, ANAPC4, EIF3D, KPNB1, RRS1, PPAN, CHMP6, GINS1, ISCU, BCLAF1,
DDX21, NRDE2, CENPE, TONSL, XRCC5, NSL1, SDE2, UFD1, VCY, UBE2M, RPS5, YPEL5, PSMD3, INTS2, AMBRA1, TINF2, COPS5, NUCLEOLIN, LUC7L3, SNRPB, SPOUT1, CENPW, RPS27A, H2AB1, PRPF38B,
ERVW-1, PDCD7, RRN3, CFAP298, RSL24D1, IPO11, EEF1A1, SRPRA, RPLP0, SNRNP70, COPS2, RAB18, PPP1R8, DCTN3, PPIA, AQR, YBX1, NEDD1, NUP155, CDC5L, PSMA1, RPA1, PCID2, BUB1, PSMB2,
AKIRIN2, PFDN1, EIF6, RPL12, EIF2B4, PSMD2, RPL38, RPP38, POLR1B, BCAS2, PFDN5, PFDN2, PES1, DHX16, CSTF3, NSF, TFDP1, MAP3K7, UTP15, MED4, SMC4, PSMC3, AAMP, FBXW11, ATP5F1A,
NAA50, USPL1, FDX2, HAUS5, RBX1, RAE1, PAM16, RPL27, RFC5, CPSF2, NOP16, TUT1, SNRPD2, ACTR2, ALG1L1P, RRP1, PSMB7, MIS12, EXOSC9, FCF1, DONSON, PWP2, EIF4G2, ANAPC2, RPL18,
EIF1, TERF1, POLR2E, EXOSC3, POLR2L, H2AC14, RBBP8, NOL6, PMF1, NARS1, CENPN, RPF2, RPL10A, PRAMEF6, SRBD1, NCAPD2, DUT, NUP85, NAPA, USP5, RPL22, LARS1, EXOSC6, SPDL1, PSMC6,
RPLP2, UTP18, EXOSC4, NCAPG, CENPC, RRM2, GTF2B, KARS1, RBBP4, BIRC6, RPS9, USP36, YARS1, PCBP1, PRIM1, CCT7, TXNL4A, PPP2R1A, COPA, SON, YJU2, MED11, CLSPN, COPZ1, MED31,
CDK11A, FARSA, AFG3L2, RPN2, SKIC8, PPP1CB, ALG11, QARS1, PSMD1, ARCN1, POLR2I, POLR2D, UTP4, WDR82, EIF3I, PABPC1, TAF1, DDX20, NKAP, CARS1, CCT6A, NUP88, MCM2, ZNF705D, CCT2,
EXOSC2, GPN1, PRPF40A, DDX10, DYNC1H1, RAD51, H3-4, PSMA5, RPL14, ACTB, BRF2, ACTR1A, H2BC4, HCFC1, AARS1, CHAF1B, NUBP1, PHAX, EIF2S1, PRPF4, RHOQ, THOC7, NUP160, RPS24, MTREX,
NUP205, GINS2, RPL4, SF3A2, BUB1B, NUDT21, SFPQ, PPP1R15B, RPS13, SUPT16H, NCAPH, NELFA, RRP9, PPP1R12A, SCD, PSMD14, IKBKG, GPS1, ZCCHC9, KANSL2, PSMD12, PMF1-BGLAP, CDC45, TRAPPC1, NOM1,
BUD23, PNO1, RTF2, ZNF407, ETF1, H2BC9, UBE2C, RPAP1, CDC6, PLRG1, NOC2L, NRBP1, GINS4, PSMC2, IK, SAP18, SETD1A, MED20, ELP4, PPP1R2, MED30, ATR, RNPS1, CEBPZ, ZNF207,
NUP133, WDR3, ORC6, SGO1, TOP1, UXT, EIF4G1, NOL10, SEC61G, EFL1, EIF3CL, COPG1, COPS4, HAUS6, RAD17, CWC22, HNRNPK, RIOK2, POLR1C, SMC6, IER3IP1, SDAD1, EDF1, NAT10, PLK4,
SYS1, GTF3C1, RPL36A, TRAPPC2, NOP2, H2AC17, RPL35A, PPP4C, CHAF1A, ANAPC5, DAD1, RPF1, DDX18, CSNK1A1, DCTN2, SYF2, TOPBP1, BRF1, ILF3, POLE2, RPS6, RBBP6, LCE2A, LCE1A, ATP6V1G1,
BYSL, FIP1L1, NUP58, WDR1, HNRNPU, SAP30BP, ERCC6-PGBD3, ZNF830, NUP93, RNF113A, MCM6, EXOSC7, CRIPTO, RNGTT, ATP6V1B2, HMGCR, TBP, DDOST, PSMD4, DDX47, DNTTIP2, TMED10, ERCC2, DARS1, EIF4E,
DHFR2, CHD4, RPL35, ABCB7, SRP68, CHERP, NUDC, NUP62, TRAF2, LTV1, NOP14, UBE2D3, MZT1, CDC123, TFIP11, NAA38, SPRTN, LSM11, PNN, SLC35B1, TNPO3, ZBTB35, RPL37, DDX6, LONP1,
DCTN5, BRIX1, SF3A1, TTK, NELFB, OPA1, ACTL6A, TPR, POLE, WDR12, SFSWAP, CCDC51, CUL3, URI1, SAE1, PSMC1, WDR36, MCM5, NSA2, EEF1B2, KRTAP5-6, KAT8, POP1, PSMD7, PCF11,
NUFIP1, RFC3, PLGLB2, EIF2B3, FAM32A, H2AC16, TUBG1, TIMELESS, TMA7, UBA1, OGT, WDR77, ISG20L2, KRTAP9-4, FCGR1BP, RMP64, MED21, SNRNP27, TSR2, WDR70, ABT1, TLK2, NAPG, TRAPPC11, DIMT1,
RTF1, ING3, ATP5MG, HNRNPC, WWTR1, RAD21, MTBP, SMG1, ARGLU1, EXOSC8, ELP3, H2AC15, UBA2, LCE1F, RBM22, CTNNBL1, DDX39B, SRP72, ACIN1, SUGP1, KRTAP4-11, USP17L5, ARL2, KRTAP21-1, EIF3C,
GARS1, TBCA, UBAP1, PNPT1, WTAP, LDHA, POLD2, ZNF335, TOMM22, NOL7, CRCT1, YY1, KRR1, UPF2, BMP8A, ZNF593, MARS1, TRAPPC13, TRAPPC5, NUP98, NVL, PAK1IP1, DHX38, ELOC, KIF2C,
PSMA4, CCDC174, ATP6V1A, LIMS3, ZPR1, EWSR1, TUBGCP3, DDX46, ATP6V1D, HMGA1, CCT5, CDC73, TOMM40, UBE2L3, TAF12, CENPL, PABPN1, POLR1E, RPS18, POLR1A, TARS1, MRPL34, EIF2S2, NLE1, TBL3,
INTS7, POLR3F, TTC1, DNAJA3, GRPEL1, RPS19BP1, LENG8, MCM10, CAB39, PELP1, UBA6, SNUPN, ATP6AP1, RPAP2, SLBP, CRCP, UBE2H, CDCA5, RBM25, MVK, INTS3, SSRP1, DDX27, UTP25, NOB1,
LSG1, SCFD1, SUPV3L1, MCL1, TMEM183A, RBM10, HAUS7, NMD3, RBMXL1, BACC1, KRTAP5-1, RPP14, PRKRA, ESS2, DCP2, SCGB1C1, RPL28, DUXA, RHEB, CDC40, PDCD11, YTHDC1, ZNG1A, SRRM1, ANLN,
EXOSC5, WDR26, MAX, PMPCB, NFYB, RBM33, SMNDC1, AURKA, UBE2S, FECH, RBM19, RFC4, PFDN4, ELP5, LIN9, ZBTB11, PELO, DNAJC17, RCL1, H2BC11, RNPC3, MMS22L, YWHAZ, ATP6V1C1, ELP1,
CDC26, TGS1, TUBGCP4, NDC80, DDX51, GGTLC2, HAUS4, GAR1, H2AC11, MPHOSPH10, SPRR1B, TOP3A, EIF3J, ANAPC11, KNL1, RBM42, BANF1, RASA4, MT1H, SKA2, EIF2S3, POP4, GNL2, TAF10, GEMIN5,
GOLGA6A, H2BC6, IMP4, MRPL45, SRFBP1, U2SURP, SKA3, PRPF3, GPN3, CCNB1, ATP2A2, MED26, BOP1, PFN1, DKC1, UBE2N, DEXI, DPH3, MCM3, DHX9, YARS2, RRP12, SMC1A, NHP2, AK6,
ZC3H13, GBF1, IL9R, RBMX2, MED9, GTF3A, MED17, VPS37A, MRPS21, DDX24, RAMAC, HTATSF1, PRP4K, EPRS1, RPAP3, NOL11, MT1E, TACC3, NOC4L, KRTAP5-3, PPIL4, RFC1, ATP6V1E1, ELAC2, VARS1,
UFC1, ZNG1C, DNAJA1, POT1, HJURP, UTP11, GTF2A1, MBTPS1, H2AC12, RMP24, TMA16, MTPAP, ARPC4, PRPF18, NELFCD, PSMC4, NOP10, BRD4, H2AC6, GAK, GTF3C2, LIN52, EIF4A1, CSNK2B, DSCR4,
ISY1, DSN1, ECT2, BMS1, GINS3, CPSF1, CCDC59, NUP214, PRAC1, UBB, MT1B, INTS4, STRADB, PPP1R7, VBP1, SRCAP, DNAJC8, AK4, TIMM44, PARL, PPHLN1, ATP5PO, WDR25, LCE2C, ZC3H18,
PAXBP1, SPDYE1, LCE2D, TRIM49, NUP54, EIF3M, CCNL1, POTEI, BTAF1, PISD, RPS10, RBM28, INTS8, TRIM49D1, SMARCE1, TIPIN, WDHD1, NUP107, TMEM167A, GET3, VPS18, SMC3, ALDOA, HSPE1, DDX11,
UBE2NL, NOPCHAP1, RNF20, NSMCE3, EIF3E, SENP6, DNAJB6, WNK1, KRTAP4-2, KRTAP12-4, PSMB5, TRIP13, KCMF1, TSEN2, TUBGCP2, RIOK1, THAP5, PDCL, WARS1, BTBD7, CRKL, PRPF6, EGR2, MPHOSPH8, UBC,
CWF19L2, ENY2, DDX52, FSAF1, ARPC3, H2BC5, DDX41, TCERG1, SRP9, SRSF11, KRTAP5-5, HAUS8, HSPA5, PDRG1, SDHC, H4C11, TIMCC, PREB, RAB1B, SMG5, NOP53, EPC1, SIN3A, AK2, OSBP,
PTP4A1, NUP50, SPRR2G, INTS6, FKBP1A, GABPA, RAB1A, PDE6H, RAD1, TRIM37, ZNF236, SNRPA, HUWE1, ARHGAP21, SCG5, ENHO, PPIE, PPP2R3B, BRD8, SVBP, LCE2B, STRAP, DBR1, PSMD8, KIF20A,
CACTIN, AATF, ZWINT, UTP3, MED14, NOL9, ATP5F1D, YIPF5, LSM6, RSRC2, RFC2, GTF2H1, TPI1, EIF5, PDCD5, CEP192, HGS, RGPD2, POTEJ, TAF5, GTF2H2C, SRP14, RBM39, CTCF, RHOF,
UPF1, CCAR1, POLA1, SMARCA5, SLC39A7, ERBB3, KRTAP5-8, IGLON5, HAPSTR1, SOD1, CUL1, HPCAL1, CIAPIN1, H2BC8, SF3B1, MAEA, SLC25A5, WDR18, H3C14, RPL26L1, ATP6V0B, COX19, BANP, CEP57, NELFE,
RIF1, FOXK1, BIRC2, TASOR2, DEFB103B, CLTC, CDK7, XAGE3, RILP, MTOR, ACLY, ILF2, POLR1G, TOMM20, TXN, BUD31, DCTN1, COX7B, USP10, TFRC, 729574, SUDS3, ZNF730, LAMTOR3, ODF1,
ZNF492, TRRAP, PFDN6, THG1L, THOC1, LYRM4, TUBGCP5, ELOB, EIF5B, NDE1, CEACAM6, HUS1, AKR1B15, NAA10, UTP23, GNL3L, HNRNPM, ARF6, MRPL57, POLD3, NRBF2, KNTC1, ORC1, EPG5, KATNB1,
COG3, PMPCA, SSX4, FAM168A, DBF4, TAF7, CUL2, VPS53, PIH1D2, MED27, PIK3CA, SLC9B1, ACTG1, EFR3A, CDCA8, SLC25A3, H2AC7, ARPP19, PRAMEF5, CENPA, TARDBP, MRTO4, MCRS1, GTSE1, SCARF1,
CCNH, ESF1, WBP1, CFL1, DRD5, UTP14A, SNAPC3, NBAS, RBM8A, PDCD2, TEX10, SEH1L, UBR5, PGGT1B, RABL2A, CTU1, NDUFB9, UBE2V1, MAFG, PTMA, PWP1, PPP2R2A, TVP23C-CDRT4, FBLIM1, DPY19L2,
ATP5PF, EIF4B, RNF31, ZMAT2, CSDE1, SNRNP35, LCE5A, TBCB, SNRPB2, UROD, HAP1, SRPRB, ARPC2, ATP5MC2, TXNDC9, RRP15, MED10, KRTAP4-7, AP2M1, RPE, VPS13D, NOSIP, MRPS5, NEK2, RBM48,
KRTAP10-4, GPR61, POMP, MRPL36, UBQLN4, H2BC17, PERP, GMNN, CMC1, RBBP5, KRT86, SLC3A2, PTPN11, CAPZB, SMG6, GPR20, XRN1, LIN54, TUBG2, RNF40, SMG7, POC1A, MRPL35, COX7C, GEMIN7,
SASS6, KRTAP19-6, BNIP3, CENPH, NCAPH2, RPL7A
